Organism: Homo sapiens
Source: Enrichr library LINCS L1000 Chem Pert
Set type: genes differentially expressed after treatment with a drug or compound
Resource: https://clue.io/

Up-regulated or higher (93):
ABI2 ADAM10 ADAM23 ADGRE5 AGL AKR1C1 AKR1C2 ALG12 AP2S1 APBA1 APEH ARIH1 ASRGL1 ATF4 ATN1 ATP11B BHLHE40 C1orf35 C2CD5 C5 CA4 CACNG4 CACNG5 CAPG CASP10
CBLL1 CCL25 CD40 CEP72 CLCNKB CLDN14 CLDN15 CLDN7 CLPP CNOT6 COCH COQ8A CREB1 CREBBP CYP2J2 CYP51A1 DCAF10 DKFZP434A062 DMAC2 DNAH9 DNMT3L DYNC2LI1 EDA EIF2B3 ELP4
EMC7 ENDOU EPHA3 ESR1 FAM13B FOXO4 FRS2 FSCN1 FTSJ1 GABBR2 GABRA4 GDI2 GPER1 GREM2 GRID2 GRM4 GYS1 HDAC6 HNRNPH2 HSD17B11 HTR3A ICMT INHBE KAZALD1 LIMCH1
LOC100134713 MAIP1 MNAT1 MVB12B NALF2 NOL7 PHKB PRKAG2 PRRC2C SLC14A2 TRIM13 UBE2C UBQLN2 UBR5 UFM1 UTP25 VWA7 ZNF287

Down-regulated or lower (62):
- AASS (aminoadipate-semialdehyde synthase)
- ALOX5AP (arachidonate 5-lipoxygenase activating protein)
- AMDHD2 (amidohydrolase domain containing 2)
- ANO2 (anoctamin 2)
- APC2 (APC regulator of Wnt signaling pathway 2)
- ASF1A (anti-silencing function 1A histone chaperone)
- BCLAF1 (BCL2 associated transcription factor 1)
- BTD (biotinidase)
- CD4 (CD4 molecule)
- CD44 (CD44 molecule (IN blood group))
- CD58 (CD58 molecule)
- CGGBP1 (CGG triplet repeat binding protein 1)
- CILP (cartilage intermediate layer protein)
- CLEC16A (C-type lectin domain containing 16A)
- COIL (coilin)
- COL10A1 (collagen type X alpha 1 chain)
- CORO1A (coronin 1A)
- CREB3L1 (cAMP responsive element binding protein 3 like 1)
- CRYGA (crystallin gamma A)
- CRYGB (crystallin gamma B)
- CRYGC (crystallin gamma C)
- DNMT1 (DNA methyltransferase 1)
- DUSP26 (dual specificity phosphatase 26)
- ERAP1 (endoplasmic reticulum aminopeptidase 1)
- FAM120A (family with sequence similarity 120 member A)
- FNBP1 (formin binding protein 1)
- GOSR2 (golgi SNAP receptor complex member 2)
- HFE (homeostatic iron regulator)
- HSPH1 (heat shock protein family H (Hsp110) member 1)
- HTT (huntingtin)
- ICOS (inducible T cell costimulator)
- IGFBP1 (insulin like growth factor binding protein 1)
- IGHM (immunoglobulin heavy constant mu)
- IL16 (interleukin 16)
- ITCH (itchy E3 ubiquitin protein ligase)
- JUN (Jun proto-oncogene, AP-1 transcription factor subunit)
- KCND3 (potassium voltage-gated channel subfamily D member 3)
- KLHL22 (kelch like family member 22)
- KLHL26 (kelch like family member 26)
- LDB3 (LIM domain binding 3)
- LHX1 (LIM homeobox 1)
- LMX1B (LIM homeobox transcription factor 1 beta)
- MELK (maternal embryonic leucine zipper kinase)
- MPP3 (MAGUK p55 scaffold protein 3)
- NCK2 (NCK adaptor protein 2)
- NPEPL1 (aminopeptidase like 1)
- PFKL (phosphofructokinase, liver type)
- PKLR (pyruvate kinase L/R)
- PRB1 (proline rich protein BstNI subfamily 1)
- PSMB1 (proteasome 20S subunit beta 1)
- PSMB5 (proteasome 20S subunit beta 5)
- PTGES (prostaglandin E synthase)
- RREB1 (ras responsive element binding protein 1)
- SFRP1 (secreted frizzled related protein 1)
- SPDL1 (spindle apparatus coiled-coil protein 1)
- TFDP1 (transcription factor Dp-1)
- TM4SF1 (transmembrane 4 L six family member 1)
- TRAM2 (translocation associated membrane protein 2)
- USP15 (ubiquitin specific peptidase 15)
- ZNF586 (zinc finger protein 586)
- ZNF813 (zinc finger protein 813)
- ZNF816 (zinc finger protein 816)

Gene set: CPC006 NCIH596 6H-tyrphostin ag 1478-56.78
